ASPM
Homo sapiens, Harmonizome dataset CM4AI KOLF21J CRISPRi Gene Perturbation Atlas

asp (abnormal spindle) homolog, microcephaly associated (Drosophila). This gene is the human ortholog of the Drosophila melanogaster 'abnormal spindle' gene (asp), which is essential for normal mitotic spindle function in embryonic neuroblasts. Studies in mouse also suggest a role of this gene in mitotic spindle regulation, with a preferential role in regulating neurogenesis. Mutations in this gene are associated with microcephaly primary type 5. Multiple transcript variants encoding different isoforms have been found for this gene.[provided by RefSeq, May 2011] (NCBI Entrez Gene Database, 259266)

Set type: gene perturbation
Association: gene-gene perturbation associations by differential expression of gene A following perturbation of gene B
Measurement: gene expression by RNA-seq

Increased expression (245):
AGBL1, FLRT3, KLF5, ATP10B, NPIPB9, PKD1L1, DLX5, SRGN, MFAP5, HORMAD2, SLC11A1, IMPG1, ZNF705G, SULT1A2, WNT9B, NPIPB7, RIBC1, BSX, ERICH6, LDHD, OSBPL7, SPMIP11, EXTL1, RAMP3, CCDC163,
GET4, MIXL1, PRDX3, PXYLP1, HAVCR2, MPST, OR10A6, SDR9C7, FGF21, MS4A4A, PON1, SERPINA11, HES7, GPR151, CYP2E1, TNNI1, CASP4, OR2AG2, PAX7, ZBTB32, GNRHR, MS4A12, NAA11, CRYGB, LBX2,
GALR3, SP6, SPX, MX2, PSCA, NPSR1, TYRP1, ASB10, SLC30A2, MUSK, TRPV2, TDRD6, KCNIP2, PARP10, C2orf78, PCDHA2, H1-6, SPATS1, GBP4, GBP6, YIPF7, ZNF524, DUSP8, IGSF22, PROZ,
CCDC9B, DEPP1, LORICRIN, TBC1D3I, CPNE8-AS1, MAP3K4-AS1, CSP2, STMP1, MAJIN, H4C13, H4C2, AJM1, XKR3, TSPAN8, CACNA1S, MAL, NXPE4, VIT, PCDHA1, IZUMO1, MICAL2, SLC22A17, TAS2R5, SCRT1, RERE,
RNF113B, OR51M1, FAM228A, GATA4, MS4A3, LRRC73, LRRC72, C3, ATP2B3, MNAT1, SOX8, PODNL1, PPEF2, KLF1, GOLGA6A, OAZ3, C11orf16, SLC6A12, CPA2, CLEC4D, MAB21L1, IFITM5, PRR23A, SV2B, F10,
SLC7A4, WDR70, MAGEB17, BMX, VAX1, A3GALT2, CTF1, GLT1D1, GAGE10, CHST5, P2RX3, TEX14, PABPN1L, LRRC25, SLC25A31, IGIP, NAT2, SERPINB4, SERPINB5, OTP, CLEC18B, CXorf58, DRC1, HMGB4, CTSF,
SVOP, SAMD5, ZNF831, PTPN20, PTPN22, EPHA4, RBM20, ZNF750, NFKBIB, NT5C1B, DRC7, TMEM86B, TPRX1, IFITM10, TRPM2, PRAP1, GRAPL, CCNO, EPHB3, PGM5, LEP, PF4V1, TLDC2, SLC10A6, ANGPTL3,
AOC1, ADRA1A, LANCL3, CACNG3, HIC1, CHRNB2, ZNF804A, ZC3H11B, KCNK15, ITIH6, H4C12, LRRC58, RLN1, MOB3C, FGFR3, RAC3, MISFA, RNASEL, RAB40B, C1R, CPAMD8, TF, MBD3, MEI4, INTS5,
SAFB, CD200, MPV17L2, RETREG3, C9orf85, GNB3, CKMT1A, TAF7, ZZEF1, UBL5, URGCP, GNAI1, TMEM120B, LACTB, CRYBG2, CDK5RAP1, QRICH1, CYP2U1, SNAPC5, NT5C2, SCO2, AHCYL1, DPP10, ZNF878, MAPK13,
EPB41L2, COLQ, ZDHHC11, CBR4, HSPA5, MT1G, MAP9, ZNF880, WDR31, MICA, ZNF454, MAP3K9, ATP6AP1, THAP5, CAMK4, CP, RPL37A, ACSS2, SRP68, CCDC117

Decreased expression (142):
DUSP7 FERMT1 ZSWIM3 VARS2 ADAMTS18 LMTK1 RORA SRGAP2 C5AR1 SLC35A1 ZNF57 SWAP70 PKD1L3 CSGALNACT1 STMN3 VPS37D ZNF799 ARHGEF16 APOL2 TNFRSF10C HYKK LMCD1 FBXO6 SIT1 CNTNAP5
CCDC74B PLEKHF1 SYP TSPAN7 ICOSLG SPATA12 MARK1 TPRKB ZNF16 FRAT1 ABCC2 TSPAN5 HERC5 MMD GLDC CSNK1A1 SEPHS2 PDSS1 GPR183 MYH15 TRIM47 RSPH14 PIRT ZNF469 MMP28
MAMSTR PRICKLE4 ABCG4 GSTM2 PCDHGC3 ANAPC11 ARHGAP30 OAS3 BBS5 BCO2 CDH9 CR1 SYTL5 CHCHD10 NUTM2G CNR1 NAP1L5 PLA2G4B SEL1L2 RUMY3 CCDC177 TMEM272 CXCL14 CYP26B1 POM121L2
KCNH4 DPP8 WNT4 VPS26B SH3RF2 SSH3 HSD11B1 TRAF3IP3 SPMIP2 MXD4 TRPC3 DCUN1D3 SLC25A28 ING1 CNOT7 NUTM1 TIMP4 MEGF10-DT SNX6 EFNB2 SMIM11 FRMPD3 LHFPL4 ZNF718 TXNL4A
GRSF1 SF3A1 CERCAM GCK KARS1 FLAD1 LRATD2 MIOS CABLES2 NARF TACR3 DDIT3 GUCA1B ANKRD13B ZNF671 GLG1 RILP APLF ZNF805 AHDC1 SLCO1B1 PILRA POLDIP2 ZNF7 MED7
RBM45 PPRC1 CPOX TMX1 HINFP CMIP PIGK P4HA2 SYT13 NDUFB4 CTDP1 WASHC1 EFEMP1 HIPK3 POP4 CHMP7 CHD4
